CPC020 MCF7 24H-BRD-K85592362-10.0
Homo sapiens, Enrichr library LINCS L1000 Chem Pert

Set type: genes differentially expressed after treatment with a drug or compound
Resource: https://clue.io/

Up-regulated or higher (8):
CLOCK, PPP2R5D, DUT, PRODH, ATP6V0E1, MGRN1, ACTL7A, CMPK1

Down-regulated or lower (3):
STX1A, MAPKBP1, DDX19A
